Silenced gene: RNH1
Species: Homo sapiens
Database: CM4AI KOLF21J CRISPRi Gene Perturbation Atlas, Harmonizome

Up-regulated genes (257):
ABCA9, ACTL8, ACTN2, ADAMTSL3, ADAT3, AKIRIN2, ANKLE1, ANKRD33, ANTXR1, APOBEC3G, ARHGAP30, ARIH1, ARSH, ASB4, ASCL3, ATG12, ATP6V0D2, ATP6V1C1, AWAT1, BBS5, BLCAP, BTG4, BTNL2, C1orf146, C1QTNF1,
C5orf46, C7orf57, CATSPER1, CCDC185, CCDC25, CCL24, CCL25, CD177, CD1C, CDH12, CDH6, CDHR2, CDHR4, CEND1, CFAP299, CHCT1, CHL1, CHML, CLEC12A, CLEC3A, CLEC4D, COL20A1, COMMD6, COX7A2, CPA2,
CPLANE2, CRYGN, CTSS, CUL4A, CXCL2, CYP27B1, CYP4B1, D2HGDH, DCUN1D3, DEFB107B, DENND4C, DGAT2L6, DHRS13, DNMT3L, DUSP29, E2F5, EFCAB9, ETFBKMT, FAM153A, FAM209A, FGF4, FGL1, FIG4, FNDC8, FNIP1,
FOXG1, FURIN, FUT6, FZD1, GAB3, GBGT1, GET3, GJB4, GPR4, GPX6, GTPBP4, GUCY2D, GUCY2F, H2BC26, HACD4, HBP1, HCRTR1, HELT, HEPACAM, HIGD1C, HLA-DOA, HLA-DQA1, HLA-G, HS3ST6, IBSP,
IL16, IL19, IL1R1, IL9R, IMPG2, IPO7, IRGM, IRX5, KBTBD2, KCNJ4, KCNRG, KHNYN, KIF21B, KIN, KLRF2, KYNU, LCN1, LCN2, LCNL1, LMO1, LORICRIN, LRRC24, LRRC72, LTV1, LY6G6D,
LYVE1, MAGEA6, MPIG6B, MTURN, MYCL, MYF6, MYO16, NANOS3, NAP1L5, NARS1, NAT16, NAT2, NBPF9, NIPAL4, NKAIN2, NMUR1, NOL9, NRROS, NXF2, NYX, OR52N4, OTUD3, OTUD6A, OXT, P2RX1,
P2RY6, PAG1, PARP10, PAX3, PBX1, PCDH20, PCDH9, PDE6H, PGLYRP1, PIWIL1, PKHD1L1, PLCH2, PLD6, PLGLB2, PLK5, PNMA8B, PNMA8C, PRC1, PRDM1, PRDM12, PRKD3, PRR23A, PRSS57, PTH1R, RAG1,
RANBP9, RFC4, RFK, RGPD8, RGR, RHAG, RHNO1, RHOT2, RLBP1, RNF13, RNF133, ROBO4, ROR1, RSAD2, RTN4RL1, SAG, SAPCD1, SAT1, SCG2, SCGB1A1, SCGN, SEMA3G, SERPINB3, SFN, SIGLEC15,
SLC10A6, SLC22A10, SLC22A9, SLC38A8, SLC39A9, SLC46A2, SLC46A3, SLC5A7, SLC8B1, SLITRK1, SMAD5, SOWAHA, SOWAHB, SP3, SPINK13, SPINK4, SPMIP3, SPMIP9, SPOCK2, SQOR, SRL, TADA1, TAFA3, TAS2R46, TBC1D10C,
TBX18, TCF7L1, TENM3, TEX12, THOC2, THSD1, TLE7, TMEM170A, TMEM95, TMIGD3, TMPPE, TMPRSS11A, TMTC1, TRAM1L1, TRPM2, TRPM8, TSPAN19, TSPO2, TWIST1, ULBP1, UNC80, UTP11, XCL1, ZBED6, ZBTB33,
ZDHHC22, ZEB2, ZFP57, ZGLP1, ZNF324B, ZNF805, ZPBP
